Organism: Homo sapiens
Source: Enrichr library LINCS L1000 Chem Pert
Set type: genes differentially expressed after treatment with a drug or compound
Resource: https://clue.io/

Up-regulated or higher (85):
- OGFRL1 (opioid growth factor receptor like 1)
- EPOR (erythropoietin receptor)
- UTP14A (UTP14A small subunit processome component)
- CEP72 (centrosomal protein 72)
- NABP1 (nucleic acid binding protein 1)
- ARHGAP33 (Rho GTPase activating protein 33)
- CARMIL1 (capping protein regulator and myosin 1 linker 1)
- INKA2 (inka box actin regulator 2)
- PLSCR2 (phospholipid scramblase 2)
- CXCR5 (C-X-C motif chemokine receptor 5)
- ATXN2L (ataxin 2 like)
- DR1 (down-regulator of transcription 1)
- EI24 (EI24 autophagy associated transmembrane protein)
- LAP3 (leucine aminopeptidase 3)
- AP2S1 (adaptor related protein complex 2 subunit sigma 1)
- AKR1B1 (aldo-keto reductase family 1 member B)
- C11orf71 (chromosome 11 open reading frame 71)
- TM4SF1 (transmembrane 4 L six family member 1)
- CYP51A1 (cytochrome P450 family 51 subfamily A member 1)
- AIRIM (AFG2 interacting ribosome maturation factor)
- SYK (spleen associated tyrosine kinase)
- MAP2K3 (mitogen-activated protein kinase kinase 3)
- KIF5C (kinesin family member 5C)
- ITGA5 (integrin subunit alpha 5)
- IL27RA (interleukin 27 receptor subunit alpha)
- DMWD (DM1 locus, WD repeat containing)
- CEP76 (centrosomal protein 76)
- JPT2 (Jupiter microtubule associated homolog 2)
- REX1BD (required for excision 1-B domain containing)
- CCND2 (cyclin D2)
- GPR22 (G protein-coupled receptor 22)
- ARIH1 (ariadne RBR E3 ubiquitin protein ligase 1)
- ALDH3A2 (aldehyde dehydrogenase 3 family member A2)
- AASS (aminoadipate-semialdehyde synthase)
- EIF2S2 (eukaryotic translation initiation factor 2 subunit beta)
- ADH5 (alcohol dehydrogenase 5 (class III), chi polypeptide)
- FOXF1 (forkhead box F1)
- CACNG4 (calcium voltage-gated channel auxiliary subunit gamma 4)
- OR2B2 (olfactory receptor family 2 subfamily B member 2)
- CCR1 (C-C motif chemokine receptor 1)
- CACNG5 (calcium voltage-gated channel auxiliary subunit gamma 5)
- IFI44L (interferon induced protein 44 like)
- NPTN (neuroplastin)
- HAVCR1 (hepatitis A virus cellular receptor 1)
- NOS3 (nitric oxide synthase 3)
- FBXO9 (F-box protein 9)
- LSM14A (LSM14A mRNA processing body assembly factor)
- ODR4 (odr-4 GPCR localization factor homolog)
- KIF18B (kinesin family member 18B)
- CCDC59 (coiled-coil domain containing 59)
- ARHGAP35 (Rho GTPase activating protein 35)
- PTK2B (protein tyrosine kinase 2 beta)
- UBQLN2 (ubiquilin 2)
- DNAH9 (dynein axonemal heavy chain 9)
- P4HA2 (prolyl 4-hydroxylase subunit alpha 2)
- SOX11 (SRY-box transcription factor 11)
- DTNA (dystrobrevin alpha)
- RREB1 (ras responsive element binding protein 1)
- DYSF (dysferlin)
- POLR1C (RNA polymerase I and III subunit C)
- COPZ2 (coat protein complex I subunit zeta 2)
- RPA1 (replication protein A1)
- UBE2C (ubiquitin conjugating enzyme E2 C)
- DDX31 (DEAD-box helicase 31)
- DHRS7 (dehydrogenase/reductase 7)
- ARID5B (AT-rich interaction domain 5B)
- AQP1 (aquaporin 1 (Colton blood group))
- NQO2 (N-ribosyldihydronicotinamide:quinone dehydrogenase 2)
- REEP4 (receptor accessory protein 4)
- PRCP (prolylcarboxypeptidase)
- NPTX1 (neuronal pentraxin 1)
- HOMER2 (homer scaffold protein 2)
- XBP1 (X-box binding protein 1)
- NEMP1 (nuclear envelope integral membrane protein 1)
- NOSIP (nitric oxide synthase interacting protein)
- SZRD1 (SUZ RNA binding domain containing 1)
- PPP1R14B (protein phosphatase 1 regulatory inhibitor subunit 14B)
- AMDHD2 (amidohydrolase domain containing 2)
- DTX2 (deltex E3 ubiquitin ligase 2)
- CAPN10 (calpain 10)
- SLC29A1 (solute carrier family 29 member 1 (Augustine blood group))
- HSD17B11 (hydroxysteroid 17-beta dehydrogenase 11)
- ASRGL1 (asparaginase and isoaspartyl peptidase 1)
- NPEPL1 (aminopeptidase like 1)
- CDKN2D (cyclin dependent kinase inhibitor 2D)

Down-regulated or lower (14):
- FGFR3 (fibroblast growth factor receptor 3)
- DHRS2 (dehydrogenase/reductase 2)
- H2BC8 (H2B clustered histone 8)
- RMC1 (regulator of MON1-CCZ1)
- FAM53B (family with sequence similarity 53 member B)
- RPN1 (ribophorin I)
- EBP (EBP cholestenol delta-isomerase)
- EML3 (EMAP like 3)
- TFDP1 (transcription factor Dp-1)
- EGFR (epidermal growth factor receptor)
- ELK1 (ETS transcription factor ELK1)
- APOE (apolipoprotein E)
- KCNK15 (potassium two pore domain channel subfamily K member 15)
- HAX1 (HCLS1 associated protein X-1)

Gene set: CPC012 A375 6H-BRD-A15010982-10.0
